Organism: Homo sapiens
Source: Enrichr library LINCS L1000 Chem Pert
Set type: genes differentially expressed after treatment with a drug or compound
Resource: https://clue.io/

Up-regulated or higher (29):
AFF1, ANAPC13, AP1S1, AP3S2, BABAM1, CDKL3, CHD5, CRYGA, CRYGB, CRYGC, DKFZP434A062, GRN, IDUA, ITGA2, KAT8, KAZALD1, KCNQ2, KHDRBS1, KHDRBS2, KIR2DS5, LRP3, NPRL3, PCSK2, PHKA1, PSG3,
RPAP1, TANK, TEAD3, USP15

Down-regulated or lower (10):
ABHD2, CEP72, AHNAK, GPATCH8, GULP1, PPP1R17, BABAM2, CALCB, ABCE1, PRLH

Gene set: CPC014 HA1E 6H-k048-0112-10.0
